Gene list: Actinonin
Species: Homo sapiens
Database: Harmonizome dataset DeepCoverMOA Drug Mechanisms of Action
Link: https://pubchem.ncbi.nlm.nih.gov/compound/443600
Set type: drug perturbation
Association: gene-small molecule associations by differential expression of gene following small molecule perturbation
Measurement: protein expression by mass spectrometry

High expression (99):
ITGAM, SLC25A39, AZGP1, ARFIP1, NIBAN1, HIPK1, UPP1, TRIB3, PIP, DNAJC15, PCK2, SLFN5, TMEM242, YME1L1, ANTKMT, MLPH, ASNS, PRELID3B, GPT2, AARS1, PSAT1, ASH1L, PHGDH, SLC1A4, PLIN2,
ATPSCKMT, PSPH, GDF15, SLC7A11, PRELID1, HOXB9, SLC7A1, FLYWCH1, C15orf61, APOOL, RUNX1, RBCK1, TIMM17A, OCIAD2, KLK6, SYNE3, SLC7A5, GTF2IRD1, R3HDM4, CTBS, SPIN4, GTPBP2, CEBPB, MERTK, CKM,
IFRD1, PLAU, NTSR1, SH3KBP1, WARS1, ARHGEF2, WWC3, SLC3A2, FAM241A, IBTK, TACC2, STEAP1, THSD4, CARS1, TIMMDC1, SLC25A32, KMT5A, SDE2, DUSP4, MT1F, TMEM186, BTBD8, ACTBL2, CEBPZOS, FAM110C,
SGMS1, IGFBP6, BRMS1, LAMA5, TMEM147, FAM107B, CLIC4, LETMD1, NDUFB6, TNFRSF6B, PDSS1, MRPS6, COL7A1, SLC6A8, MOCOS, SLC30A9, RBBP8, NT5E, DOCK3, LRATD2, SLC38A1, TUBE1, METTL22, NARS1

Low expression (99):
ENO1, MARCHF6, UBE3B, STARD4, IFIT1, TTLL4, ARID5B, ZRANB1, CCDC102A, IFNAR1, KMT2B, SEMA3C, CCN3, CBFA2T2, NPHP3, CERK, FGFBP1, PCSK9, SLC26A6, ZBTB41, ADCY10, MARCHF7, SIPA1L2, MED30, NR1D2,
COMMD5, NAGPA, TMEM135, TMEM183BP, SPIRE1, RELT, CD63, CA8, TNFSF9, CHCHD2P9, KLHL21, FDFT1, LRRC58, ENDOG, APOB, PEG10, SQLE, KSR2, MSMO1, PRKX, PRR11, BPTF, HMGCR, MTMR4, CRTC3,
IP6K2, PCSK5, PTRHD1, HMGCS1, G2E3, FBXL4, GNB5, IDI1, CEP55, NLGN2, CDC123, ARL6IP1, DIXDC1, GJC1, RTN4R, NFU1, SIRT3, CLN3, GABARAPL2, LRP10, FAM124A, NDFIP2, PLD1, METTL17, NDFIP1,
SC5D, OTUB2, SESTD1, FBXL16, CYTH3, ADAM22, EGFL7, CRIM1, FAR1, CCNDBP1, ECHDC3, ENTR1, CASZ1, KCTD6, SMAD1, KIF23, NEK6, BBS2, ZFYVE26, LAPTM4A, ZNF746, IREB2, CTSH, CLU
